Organism: Homo sapiens
Source: CM4AI KOLF21J CRISPRi Gene Perturbation Atlas, Harmonizome

Up-regulated genes (232):
ABCA13, ABHD13, ACER1, ACO2, ACOT7, ADAM18, AIRE, AKR1C2, ALLC, APLNR, APOBEC1, APOBEC3D, APOBR, AQP1, ARL14EPL, ART3, BANF2, BATF2, BCL2L15, BDKRB2, BIN2, BTN1A1, C10orf90, C11orf16, C11orf86,
C11orf87, C1orf162, C5AR2, CA5A, CARD6, CARNS1, CATIP, CD6, CERS2, CFAP184, CLEC14A, CLEC6A, CMTM5, COX6A2, CSTA, CTAGE1, CTAGE9, CYP2W1, DCST1, DDI1, DENND4A, DHH, DLL3, DLX3, DLX4,
DPRX, DTNB, DYTN, E2F7, EBF4, EDDM3A, EMP1, ERGIC2, ERVW-1, F2RL3, FAM209B, FAM221A, FAM9C, FGF6, FHL2, FOXP3, FXYD6, GABRR2, GATA2, GDF9, GIPC3, GJB1, GLB1L, GNAI1, GNAI2,
GNG13, GOLGA6L4, GOLGA8T, GPR35, GRAPL, GRIP1, GTF2A1, H1-3, H1-8, H2BC26, H3-4, HBB, HHLA1, HKDC1, HLF, HMX1, HOGA1, HORMAD1, HRCT1, HSBP1, HSPB6, IFNL4, IGSF8, IGSF9, IL13RA1,
IL17F, IL1RN, IRX5, KCNA7, KCNB1, KCNK10, KCNK9, KLHL41, KLK6, KRABD3, KRTCAP2, LBHD1, LGALS7B, LOC124909439, LRRC32, LRRC46, LRRK2, MEGF10, MIA, MIP, MISP, MLN, MMP28, MOAP1, MRPL36,
MSR1, MTG1, MUC5B, MYCN, MYL12A, MYL7, MYO16, NAA40, NAT16, NCF1, NDRG1, NOTCH4, NRROS, NUDT18, NYX, OOSP1, OR2D3, OR56A4, P2RX7, PCCB, PDZRN3, PEX11A, PHKA2, PKLR, PLVAP,
PRSS54, PSD2, PSG9, RAB19, RAB1A, RAPSN, RASGRF1, RASL11A, RBP4, RLN1, RNF151, RNF222, RNF39, ROBO4, RPS12, RSAD2, RUNX3, S100A5, SAMM50, SARDH, SCNN1G, SELL, SERINC5, SERPINB11, SH2D4B,
SIGLEC1, SIRPB1, SIRPB2, SKOR1, SLC10A1, SLC6A1, SLFN11, SLX4, SOFU1, SOWAHB, SOX18, SPACA5, SPAG6, SPATA31H1, SPINK7, ST6GALNAC2, ST8SIA2, SYNJ2BP, TAS2R3, TBC1D3L, TBX10, TBX20, TCEA1, TDRD1, TEKT1,
TEKTL1, THPO, TMEM132D, TMEM45B, TMEM86A, TMPRSS11E, TMPRSS11F, TMPRSS7, TNFRSF6B, TP53, TPGS1, TRAFD1, TRIM37, TRIM7, TRIM72, TSPAN1, TSPO2, TTC29, TTLL3, TUBE1, TXNDC16, UCN3, UNC13C, USF1, USP34,
VCX3A, YIF1B, ZACN, ZFTA, ZNF324, ZNF575, ZNF98

Silenced gene: ANKS6
